Gene list: Betamethasone dipropionate_LOX-IMVI
Species: Homo sapiens
Database: Harmonizome dataset Tahoe Therapeutics Tahoe 100M Perturbation Atlas
Description: Betamethasone dipropionate perturbation in LOX-IMVI cell line (Tahoe Therapeutics)
Set type: drug perturbation
Association: gene-drug perturbation associations by differential expression of gene following drug perturbation
Measurement: gene expression by RNA-seq

Increased expression (100):
- FN1 (fibronectin 1)
- TANC2 (tetratricopeptide repeat, ankyrin repeat and coiled-coil containing 2)
- DTNA (dystrobrevin alpha)
- EFNA5 (ephrin A5)
- AKAP12 (A-kinase anchoring protein 12)
- HMGA2 (high mobility group AT-hook 2)
- IGF2BP2 (insulin like growth factor 2 mRNA binding protein 2)
- FKBP5 (FKBP prolyl isomerase 5)
- IRS2 (insulin receptor substrate 2)
- HIPK2 (homeodomain interacting protein kinase 2)
- POTEF (POTE ankyrin domain family member F)
- GBE1 (1,4-alpha-glucan branching enzyme 1)
- HSPA8 (heat shock protein family A (Hsp70) member 8)
- FNDC3B (fibronectin type III domain containing 3B)
- AKAP13 (A-kinase anchoring protein 13)
- MAN2A1 (mannosidase alpha class 2A member 1)
- MYH9 (myosin heavy chain 9)
- AGAP1 (ArfGAP with GTPase domain, ankyrin repeat and PH domain 1)
- MSN (moesin)
- NALF1 (NALCN channel auxiliary factor 1)
- MT1E (metallothionein 1E)
- MYOF (myoferlin)
- ASPH (aspartate beta-hydroxylase)
- NPM1 (nucleophosmin 1)
- KDM4C (lysine demethylase 4C)
- PPP2R2C (protein phosphatase 2 regulatory subunit Bgamma)
- HIVEP2 (HIVEP zinc finger 2)
- IMMP2L (inner mitochondrial membrane peptidase subunit 2)
- NAV1 (neuron navigator 1)
- EEF1A1 (eukaryotic translation elongation factor 1 alpha 1)
- HNRNPA2B1 (heterogeneous nuclear ribonucleoprotein A2/B1)
- PRKCE (protein kinase C epsilon)
- ZMYND8 (zinc finger MYND-type containing 8)
- GNAQ (G protein subunit alpha q)
- MGAT5 (alpha-1,6-mannosylglycoprotein 6-beta-N-acetylglucosaminyltransferase)
- OGT (O-linked N-acetylglucosamine (GlcNAc) transferase)
- JARID2 (jumonji and AT-rich interaction domain containing 2)
- RPL3 (ribosomal protein L3)
- NBAS (NBAS subunit of NRZ tethering complex)
- MT1X (metallothionein 1X)
- NPAS2 (neuronal PAS domain protein 2)
- PTPRD (protein tyrosine phosphatase receptor type D)
- PTK2 (protein tyrosine kinase 2)
- FLNA (filamin A)
- DNAJC5 (DnaJ heat shock protein family (Hsp40) member C5)
- LPP (LIM domain containing preferred translocation partner in lipoma)
- PTPN1 (protein tyrosine phosphatase non-receptor type 1)
- ADAM32 (ADAM metallopeptidase domain 32)
- INTS6 (integrator complex subunit 6)
- SAMD4A (sterile alpha motif domain containing 4A)
- CAST (calpastatin)
- PRKDC (protein kinase, DNA-activated, catalytic subunit)
- UGP2 (UDP-glucose pyrophosphorylase 2)
- ASCC3 (activating signal cointegrator 1 complex subunit 3)
- FTH1 (ferritin heavy chain 1)
- SLC8A1 (solute carrier family 8 member A1)
- NUP58 (nucleoporin 58)
- RYBP (RING1 and YY1 binding protein)
- GLS2 (glutaminase 2)
- PRELID2 (PRELI domain containing 2)
- RBM39 (RNA binding motif protein 39)
- NCOR2 (nuclear receptor corepressor 2)
- RPS18 (ribosomal protein S18)
- SFPQ (splicing factor proline and glutamine rich)
- RERE (arginine-glutamic acid dipeptide repeats)
- BCL6 (BCL6 transcription repressor)
- SLC2A13 (solute carrier family 2 member 13)
- ESYT2 (extended synaptotagmin 2)
- DIAPH1 (diaphanous related formin 1)
- VEGFA (vascular endothelial growth factor A)
- EIF4G1 (eukaryotic translation initiation factor 4 gamma 1)
- RCC1 (regulator of chromosome condensation 1)
- ZFHX3 (zinc finger homeobox 3)
- DNAJC3 (DnaJ heat shock protein family (Hsp40) member C3)
- RNF144A (ring finger protein 144A)
- LDLRAD3 (low density lipoprotein receptor class A domain containing 3)
- SH3PXD2A (SH3 and PX domains 2A)
- ANKRD36 (ankyrin repeat domain 36)
- MAML3 (mastermind like transcriptional coactivator 3)
- TSC22D3 (TSC22 domain family member 3)
- TRA2B (transformer 2 beta homolog)
- SND1 (staphylococcal nuclease and tudor domain containing 1)
- ARMC8 (armadillo repeat containing 8)
- HSP90B1 (heat shock protein 90 beta family member 1)
- HNRNPA1 (heterogeneous nuclear ribonucleoprotein A1)
- CD109 (CD109 molecule)
- CRIM1 (cysteine rich transmembrane BMP regulator 1)
- PLEC (plectin)
- PRKCA (protein kinase C alpha)
- CEP250 (centrosomal protein 250)
- HSP90AA1 (heat shock protein 90 alpha family class A member 1)
- PFKP (phosphofructokinase, platelet)
- PTPN14 (protein tyrosine phosphatase non-receptor type 14)
- SKI (SKI proto-oncogene)
- NFE2L1 (NFE2 like bZIP transcription factor 1)
- ADAMTS9 (ADAM metallopeptidase with thrombospondin type 1 motif 9)
- TPM3 (tropomyosin 3)
- YAP1 (Yes1 associated transcriptional regulator)
- EP400 (E1A binding protein p400)
- PITPNC1 (phosphatidylinositol transfer protein cytoplasmic 1)

Decreased expression (100):
GAPDH, VIM, TMSB10, MMP12, RPS6, PTMA, PABPC1, FTL, CALM1, PLEKHA5, ENKUR, ACTG1, EIF1, SMURF2, DST, ADAMTS6, PRKG1, CTSB, LSAMP, JMJD1C, BTG1, CD44, RPL19, AHNAK, YBX3,
PTCHD4, RPL12, SAMD3, TPT1, VCL, KYNU, ADAM19, TM4SF1, RPS19, LIMS1, HDAC9, P4HA1, NEDD4L, RPS13, RPL35A, RPLP1, KIAA1217, IFI16, NTM, MAP3K20, RPS27A, EMP1, RPL8, RPLP0, ERBIN,
ALCAM, CDK17, RPS8, TPM4, RPL11, EXT1, RPS3, YWHAZ, VDAC1, RPLP2, HAS2, NF1, TXNRD1, EPB41L2, RPL32, TNNC1, CXCL8, GNAS, FOXP1, SIPA1L3, RPL23, ANXA2, CFAP251, FRMD6, BMAL2,
RPS25, SRGAP1, RAD21, BPTF, ANTXR2, PLOD2, RPL30, RPL13A, CAVIN1, LRRFIP1, ACTR2, WSB1, PGK1, PBX3, RPL34, RPL37A, UGCG, CALD1, SLC38A2, ABL2, RPL31, RPL36A, NAV3, RAI14, BMPR2
